CPC014 A375 6H-BRD-K10906552-10.0
Homo sapiens, Enrichr library LINCS L1000 Chem Pert

Set type: genes differentially expressed after treatment with a drug or compound
Resource: https://clue.io/

Up-regulated or higher (33):
ABCD3, ADRA1A, AGRN, ATP2B2, AURKA, BSPRY, C2CD5, CBLL1, CEBPE, CENPC, CEP104, COL8A1, DIAPH2-AS1, DICER1, DVL1, DVL3, EML3, ERG, FBXO9, GLOD4, HHEX, HSP90B1, HSPH1, IGHM, MAGOHB,
MELK, NREP, PHGDH, PTK2B, RECK, RITA1, STIMATE, ZNF586

Down-regulated or lower (82):
- ACSBG1 (acyl-CoA synthetase bubblegum family member 1)
- ADAM23 (ADAM metallopeptidase domain 23)
- ADAMTS7 (ADAM metallopeptidase with thrombospondin type 1 motif 7)
- ADAR (adenosine deaminase RNA specific)
- ADCY2 (adenylate cyclase 2)
- ADGRE5 (adhesion G protein-coupled receptor E5)
- AGPAT4 (1-acylglycerol-3-phosphate O-acyltransferase 4)
- AKTIP (AKT interacting protein)
- ALDH1A2 (aldehyde dehydrogenase 1 family member A2)
- ALX3 (ALX homeobox 3)
- AMDHD2 (amidohydrolase domain containing 2)
- APOC1 (apolipoprotein C1)
- APPBP2 (amyloid beta precursor protein binding protein 2)
- ARHGAP25 (Rho GTPase activating protein 25)
- ARHGAP32 (Rho GTPase activating protein 32)
- ARHGAP33 (Rho GTPase activating protein 33)
- ATG12 (autophagy related 12)
- B4GALT7 (beta-1,4-galactosyltransferase 7)
- BBIP1 (BBSome interacting protein 1)
- BDH2 (3-hydroxybutyrate dehydrogenase 2)
- BET1 (Bet1 golgi vesicular membrane trafficking protein)
- BNC1 (basonuclin zinc finger protein 1)
- CA4 (carbonic anhydrase 4)
- CACNB1 (calcium voltage-gated channel auxiliary subunit beta 1)
- CALU (calumenin)
- CARMIL1 (capping protein regulator and myosin 1 linker 1)
- CCL11 (C-C motif chemokine ligand 11)
- CCR1 (C-C motif chemokine receptor 1)
- CD163 (CD163 molecule)
- CD164 (CD164 molecule)
- CD27 (CD27 molecule)
- CD3E (CD3 epsilon subunit of T-cell receptor complex)
- CD47 (CD47 molecule)
- CDC25B (cell division cycle 25B)
- CDC42BPA (CDC42 binding protein kinase alpha)
- CHD7 (chromodomain helicase DNA binding protein 7)
- CHN2 (chimerin 2)
- CLEC7A (C-type lectin domain containing 7A)
- CNOT6 (CCR4-NOT transcription complex subunit 6)
- COCH (cochlin)
- COIL (coilin)
- COPE (coat protein complex I subunit epsilon)
- COPS7B (COP9 signalosome subunit 7B)
- COPS8 (COP9 signalosome subunit 8)
- CYLD (CYLD lysine 63 deubiquitinase)
- DAG1 (dystroglycan 1)
- DKFZP434A062 (uncharacterized LOC26102)
- DPT (dermatopontin)
- DTNA (dystrobrevin alpha)
- DTX2 (deltex E3 ubiquitin ligase 2)
- EAF2 (ELL associated factor 2)
- EIF2B3 (eukaryotic translation initiation factor 2B subunit gamma)
- EIF5A (eukaryotic translation initiation factor 5A)
- FAM149B1 (family with sequence similarity 149 member B1)
- FERMT2 (FERM domain containing kindlin 2)
- FMO2 (flavin containing dimethylaniline monoxygenase 2)
- FOXG1 (forkhead box G1)
- GAPVD1 (GTPase activating protein and VPS9 domains 1)
- GINS3 (GINS complex subunit 3)
- GYG2 (glycogenin 2)
- H2BC8 (H2B clustered histone 8)
- HAVCR1 (hepatitis A virus cellular receptor 1)
- HBB (hemoglobin subunit beta)
- HCN2 (hyperpolarization activated cyclic nucleotide gated potassium and sodium channel 2)
- HDAC6 (histone deacetylase 6)
- IFNA14 (interferon alpha 14)
- IL4R (interleukin 4 receptor)
- IREB2 (iron responsive element binding protein 2)
- KNG1 (kininogen 1)
- LINC00339 (long independently transcribed non-coding RNA 339)
- NOS3 (nitric oxide synthase 3)
- NOX4 (NADPH oxidase 4)
- NOX5 (NADPH oxidase 5)
- NRP1 (neuropilin 1)
- POP4 (POP4 ribonuclease P/MRP subunit)
- PPP2R5D (protein phosphatase 2 regulatory subunit B'delta)
- PTPN1 (protein tyrosine phosphatase non-receptor type 1)
- RBKS (ribokinase)
- SMAD3 (SMAD family member 3)
- TM4SF1 (transmembrane 4 L six family member 1)
- TSPAN3 (tetraspanin 3)
- VCL (vinculin)
